# Jhu083 Pro-Drug 6-Diazo-5-Oxo-L-Norleucine Glutamine GSE120345 1

Organism: Mus musculus
Source: Enrichr library RNAseq Automatic GEO Signatures Mouse
Set type: genes differentially expressed between conditions of a GEO RNA-seq study

Up-regulated or higher (250):
1600014C10Rik, AB124611, Abca1, Abcb1b, Abcd1, Abcg1, Abtb1, AC109138.1, Adamts10, Adar, Akap12, Ankrd50, Arhgap25, Arhgap26, Armc5, Atf7ip, Atg101, Atp2a3, B3galt5, B4galnt4, BC029214, Bcl2l11, Brap, Brd9, Calca,
Card6, Carns1, Ccdc93, Ccsap, Cdc42ep3, Cerk, Chn2, Cmya5, Cnnm2, Cpeb2, Cpt1a, Crebrf, Crot, Crtc1, Ctdp1, Cwc25, Cxcr3, Cyb561d1, Dhrs11, Efhd2, Eif4ebp2, Elf2, Elk4, Eme2, Entpd5,
Epc2, Epsti1, Evi2a, Evl, Eya2, F2rl1, Fam168b, Fam53c, Fam78a, Fbxo34, Fhip1b, Fmnl3, Frat2, Fut8, Fzd5, Gabpb1, Gabpb2, Galt, Glul, Gm20683, Gm29216, Gpd1l, Gpr171, Gramd1a, Hdac5,
Hectd3, Hid1, Hif1an, Hp1bp3, Hps4, Hps6, Hs3st3b1, Iba57, Ier2, Ier5, Ifi206, Ifi208, Ifi209, Ifi213, Ifitm10, Igsf5, Il16, Il17ra, Il20rb, Ildr1, Impact, Ip6k1, Ipcef1, Ipmk, Irf2bpl,
Irgq, Isca1, Isg20l2, Itga1, Itpkb, Jakmip1, Jmy, Kansl1l, Kbtbd7, Kctd12, Kdm6b, Kifc2, Klc4, Klhl21, Klhl6, Krt83, Lats2, Ly9, Mcm9, Mcur1, Med12l, Mef2d, Mepce, Mex3b, Mgat5,
Mideas, Mob3c, Mroh1, Mthfr, Mtmr14, Mxd4, Mylip, Ncoa4, Neil3, Neu1, Nfkbia, Nfkbil1, Nlk, Nr4a1, Nr4a3, Ocel1, Ogfod2, Paip2b, Pag1, Parp8, Pcmtd2, Pde7a, Pgm2l1, Phf1, Pigm,
Pink1, Plcb2, Plekhm1, Plekhm3, Plgrkt, Pnpla7, Poldip3, Ppp1r9b, Ppp2r5c, Prkacb, Prkcz, Prkd2, Pxn, Qrfp, Rab11b, Rab35, Rab37, Ralgapa2, Ranbp6, Rap2c, Rasgef1b, Rasgrp2, Rgs10, Rnf103, Rnf167,
S1pr4, Samd3, Samhd1, Selenop, Serinc3, Sh2d3c, Skil, Slc16a10, Slc16a6, Slc25a44, Slc26a11, Slc30a1, Slc35d1, Slc37a3, Slc45a4, Slc9a9, Smcr8, Sntb2, Snx32, Snx33, Sp100, Spata2, Ssbp2, St3gal6, Sun2,
Sys1, Tada2b, Tatdn2, Tcp11l2, Tgif1, Tinf2, Tktl1, Tle4, Tmem131l, Tmem64, Tmem71, Tor1aip1, Trf, Trim12a, Trim62, Trim65, Tspan32, Tspyl4, Ttc7b, Ttyh3, Ubald1, Ube2h, Ube2j1, Ulk2, Usp2,
Vav3, Vezf1, Vps11, Vps18, Vsig10l, Wbp1, Wdr81, Wdr95, Wdtc1, Yipf3, Ypel3, Zbtb2, Zbtb44, Zc3h12a, Zdhhc7, Zfp319, Zfp628, Zfp646, Zfp672, Zfp703, Zfp740, Zgpat, Znrf1, Zxda, Zyg11b

Down-regulated or lower (250):
Etfbkmt, Mif, Abcc1, Hmbs, Fbl, Tbkbp1, Sqle, Ppp1r3b, Ttpa, Fads1, Lars1, Psmd12, Tomm40, Iars1, Col6a2, Nop58, Ctps1, Lpgat1, Eef1g, Dut, Nup188, Ptprs, Pdia6, Sun1, Plod3,
Ipo4, Aldoa, Pole2, Myo10, Hmga1, Coxfa4, Shmt2, Afg2a, Foxk2, Carm1, Eif2b3, Pfas, Adamts14, Dkc1, Ccdc112, Gm15097, Anxa5, Col6a1, Slc7a1, Prdx1, Gm13461, Slco1a5, Prkcsh, Esx1, Dhcr24,
Fsaf1, Uhrf1, Nup205, Htra1, Lpcat1, Gcnt1, Eif5a, Gps1, Afg3l2, Myc, Nup93, Nop16, Prl2c2, Nop10, Lmln, Dagla, Fam162a, Gapdh, Spred1, Lhfpl2, Ccnd1, Tipin, Ldha, Larp1, Mthfd1,
Mcm2, Tfdp1, Ddx1, Ppp1r14b, Mcm3, Pdk1, Hk2, Pla1a, AI314180, Etv4, Areg, Fgfr1, Pgk1, Trim37, Pcyt1a, Slc29a1, Mboat1, Csnk1e, Pkp4, Tcerg1, Dnaaf5, Tfrc, Nutf2-ps1, Anxa2, Ybx1,
Pbp2, Cdca7, Arln, Hat1, Uck2, Cdk4, Dcaf1, Lrpprc, Shmt1, Calr, Timcc, Cyth3, Pfkl, Lonp1, Hdac2, Dbi, Psmd1, Pkm, Prelid2, C1qbp, Mcm8, Cilp, Tubb6, Pdcd5, Xlr5e-ps,
Ebna1bp2, Fdps, Lactb2, Tmx1, Trap1, Hsd17b12, Idi1, Gart, Flnb, Ifi211, Pola1, Xlr5c, Cdk2, Naa50, Rangrf, Nek6, Ranbp1, Myo1c, Col6a3, Nme1, Psme2, Pwwp4a, Ppfibp1, Inf2, Timp2,
Bsg, Cep170, Canx, Ppia, Lrrfip2, Ddr1, Plk2, Utp20, Ppa1, Ccl1, Chaf1b, Mybbp1a, Pa2g4, Mthfd2, Gsr, Epop, Dhfr, Bnc1, Mthfd1l, Ung, Ccl3, Hsp90b1, Tpm1, Dna2, Alg3,
Tcp1, Lyar, Cd63, Xrcc6, Col5a1, E2f1, Gars1, Xlr5b, Zeb2, Utp11, Tars1, Gtf2e2, Mettl1, Epb41l2, Ctsl, Syce2, Polr2g, Traf3, Cyp51, Hdlbp, Gins1, Bnip3, Hmgn1, Impdh2, Smyd5,
Ccne1, Rad50, Msmo1, Serpinh1, Gar1, Psat1, Calu, Abce1, Psma7, Tpi1, Pcsk4, Ddit4, Pdia4, Pole, Gbp5, Sfxn1, Zfp609, Slc16a3, Slc12a4, Hells, Upp1, Pgm2, Pals2, Mlec, Hmgcs1,
Ergic1, Rcl1, Ankrd37, Plod2, Ipo5, Jcad, Anxa4, Igsf3, Srebf2, Tmbim1, Gm10053, Cycs, Prmt1, P4ha1, Lamc2, Fhip1a, Arl3, Ggt7, Zbtb32, Nomo1, Pgam1, Fdft1, Phb1, Eno1, Pkn3

Study: GSE120345
